Organism: Homo sapiens
Source: Enrichr library LINCS L1000 Chem Pert
Set type: genes differentially expressed after treatment with a drug or compound
Resource: https://clue.io/

Up-regulated or higher (107):
- ADCY1 (adenylate cyclase 1)
- ANP32E (acidic nuclear phosphoprotein 32 family member E)
- AP2B1 (adaptor related protein complex 2 subunit beta 1)
- APP (amyloid beta precursor protein)
- AREG (amphiregulin)
- ARPP19 (cAMP regulated phosphoprotein 19)
- ATF3 (activating transcription factor 3)
- BIRC3 (baculoviral IAP repeat containing 3)
- BMAL2 (basic helix-loop-helix ARNT like 2)
- BTG3 (BTG anti-proliferation factor 3)
- C3 (complement C3)
- CA2 (carbonic anhydrase 2)
- CCDC47 (coiled-coil domain containing 47)
- CCL2 (C-C motif chemokine ligand 2)
- CCL20 (C-C motif chemokine ligand 20)
- CCN1 (cellular communication network factor 1)
- CCND1 (cyclin D1)
- CD9 (CD9 molecule)
- CHEK2 (checkpoint kinase 2)
- CHORDC1 (cysteine and histidine rich domain containing 1)
- COCH (cochlin)
- CORO1A (coronin 1A)
- CTSB (cathepsin B)
- CTTN (cortactin)
- CXCL14 (C-X-C motif chemokine ligand 14)
- CXCL2 (C-X-C motif chemokine ligand 2)
- CXCL5 (C-X-C motif chemokine ligand 5)
- CXCL8 (C-X-C motif chemokine ligand 8)
- DAXX (death domain associated protein)
- DHCR7 (7-dehydrocholesterol reductase)
- DHRS2 (dehydrogenase/reductase 2)
- DIO2 (iodothyronine deiodinase 2)
- DUSP6 (dual specificity phosphatase 6)
- E2F2 (E2F transcription factor 2)
- EGR1 (early growth response 1)
- EIF2S3 (eukaryotic translation initiation factor 2 subunit gamma)
- EIF5A (eukaryotic translation initiation factor 5A)
- EIF5B (eukaryotic translation initiation factor 5B)
- ELF1 (E74 like ETS transcription factor 1)
- EPHA2 (EPH receptor A2)
- ETS1 (ETS proto-oncogene 1, transcription factor)
- FOS (Fos proto-oncogene, AP-1 transcription factor subunit)
- FOSB (FosB proto-oncogene, AP-1 transcription factor subunit)
- FOSL1 (FOS like 1, AP-1 transcription factor subunit)
- FRS2 (fibroblast growth factor receptor substrate 2)
- GADD45A (growth arrest and DNA damage inducible alpha)
- GADD45B (growth arrest and DNA damage inducible beta)
- GLIPR1 (GLI pathogenesis related 1)
- GNA13 (G protein subunit alpha 13)
- GPRC5B (G protein-coupled receptor class C group 5 member B)
- GRIA2 (glutamate ionotropic receptor AMPA type subunit 2)
- HBEGF (heparin binding EGF like growth factor)
- HMOX1 (heme oxygenase 1)
- IER3 (immediate early response 3)
- IFI27 (interferon alpha inducible protein 27)
- IGHMBP2 (immunoglobulin mu DNA binding protein 2)
- IL7R (interleukin 7 receptor)
- KRT14 (keratin 14)
- KRT18 (keratin 18)
- KRT5 (keratin 5)
- KRT6A (keratin 6A)
- KRT6B (keratin 6B)
- KRT8 (keratin 8)
- LAPTM5 (lysosomal protein transmembrane 5)
- LMNB1 (lamin B1)
- MAFF (MAF bZIP transcription factor F)
- MAGEA3 (MAGE family member A3)
- MAGEA6 (MAGE family member A6)
- MCL1 (MCL1 apoptosis regulator, BCL2 family member)
- MICB (MHC class I polypeptide-related sequence B)
- MMP7 (matrix metallopeptidase 7)
- MSX1 (msh homeobox 1)
- MT1X (metallothionein 1X)
- NXT2 (nuclear transport factor 2 like export factor 2)
- PAK1IP1 (PAK1 interacting protein 1)
- PHLDA1 (pleckstrin homology like domain family A member 1)
- PI3 (peptidase inhibitor 3)
- PLAT (plasminogen activator, tissue type)
- PLAU (plasminogen activator, urokinase)
- PLEKHB2 (pleckstrin homology domain containing B2)
- PPIG (peptidylprolyl isomerase G)
- PRNP (prion protein (Kanno blood group))
- PRR7 (proline rich 7, synaptic)
- PSMB8 (proteasome 20S subunit beta 8)
- PTPRC (protein tyrosine phosphatase receptor type C)
- PTX3 (pentraxin 3)
- RAD23B (RAD23 nucleotide excision repair protein B)
- RGS5 (regulator of G protein signaling 5)
- RPIA (ribose 5-phosphate isomerase A)
- S100A2 (S100 calcium binding protein A2)
- S100A7 (S100 calcium binding protein A7)
- SCML1 (Scm polycomb group protein like 1)
- SERPINB2 (serpin family B member 2)
- SESN1 (sestrin 1)
- SFN (stratifin)
- SPARCL1 (SPARC like 1)
- SPRR2B (small proline rich protein 2B)
- TFPI2 (tissue factor pathway inhibitor 2)
- TMEM158 (transmembrane protein 158)
- TMEM176B (transmembrane protein 176B)
- TMEM45A (transmembrane protein 45A)
- TNFAIP3 (TNF alpha induced protein 3)
- TNIP1 (TNFAIP3 interacting protein 1)
- TSPAN7 (tetraspanin 7)
- UGCG (UDP-glucose ceramide glucosyltransferase)
- UPP1 (uridine phosphorylase 1)
- USP7 (ubiquitin specific peptidase 7)

Down-regulated or lower (90):
- GSE1 (Gse1 coiled-coil protein)
- HOXC6 (homeobox C6)
- CEBPD (CCAAT enhancer binding protein delta)
- NR2F2 (nuclear receptor subfamily 2 group F member 2)
- BCL2 (BCL2 apoptosis regulator)
- PROM1 (prominin 1)
- SLC67A1 (solute carrier family 67 member 1)
- ELF3 (E74 like ETS transcription factor 3)
- MYB (MYB proto-oncogene, transcription factor)
- ABCC3 (ATP binding cassette subfamily C member 3)
- LXN (latexin)
- WIPI1 (WD repeat domain, phosphoinositide interacting 1)
- MANSC1 (MANSC domain containing 1)
- TPM2 (tropomyosin 2)
- COL1A2 (collagen type I alpha 2 chain)
- PIP5K1B (phosphatidylinositol-4-phosphate 5-kinase type 1 beta)
- TIMP3 (TIMP metallopeptidase inhibitor 3)
- PPFIBP2 (PPFIB scaffold protein 2)
- COL4A3 (collagen type IV alpha 3 chain)
- CDK19 (cyclin dependent kinase 19)
- CDK14 (cyclin dependent kinase 14)
- SLC25A6 (solute carrier family 25 member 6)
- CEBPA (CCAAT enhancer binding protein alpha)
- GSTA4 (glutathione S-transferase alpha 4)
- NEBL (nebulette)
- COL1A1 (collagen type I alpha 1 chain)
- PCM1 (pericentriolar material 1)
- TRPS1 (transcriptional repressor GATA binding 1)
- AMACR (alpha-methylacyl-CoA racemase)
- MLPH (melanophilin)
- ERBB2 (erb-b2 receptor tyrosine kinase 2)
- AUTS2 (activator of transcription and developmental regulator AUTS2)
- SEPTIN6 (septin 6)
- KDM5B (lysine demethylase 5B)
- PAPSS2 (3'-phosphoadenosine 5'-phosphosulfate synthase 2)
- NQO1 (NAD(P)H quinone dehydrogenase 1)
- CCNB2 (cyclin B2)
- IMPA2 (inositol monophosphatase 2)
- PTPN13 (protein tyrosine phosphatase non-receptor type 13)
- DAB2 (DAB adaptor protein 2)
- TARP (TCR gamma alternate reading frame protein)
- SEC22B (SEC22 homolog B, vesicle trafficking protein)
- SLC4A4 (solute carrier family 4 member 4)
- CBLB (Cbl proto-oncogene B)
- TNFSF10 (TNF superfamily member 10)
- C6orf62 (chromosome 6 open reading frame 62)
- CCND2 (cyclin D2)
- CEACAM6 (CEA cell adhesion molecule 6)
- FZD7 (frizzled class receptor 7)
- TOX3 (TOX high mobility group box family member 3)
- TSPAN13 (tetraspanin 13)
- GAS1 (growth arrest specific 1)
- RAB40B (RAB40B, member RAS oncogene family)
- PHIP (PHIP subunit of CUL4-Ring ligase complex)
- INPP4B (inositol polyphosphate-4-phosphatase type II B)
- MTSS1 (MTSS I-BAR domain containing 1)
- NPEPPS (aminopeptidase puromycin sensitive)
- SPOCK2 (SPARC (osteonectin), cwcv and kazal like domains proteoglycan 2)
- MYH10 (myosin heavy chain 10)
- MAP7 (microtubule associated protein 7)
- IGSF3 (immunoglobulin superfamily member 3)
- PCK2 (phosphoenolpyruvate carboxykinase 2, mitochondrial)
- PBX1 (PBX homeobox 1)
- PDCD6 (programmed cell death 6)
- NFATC3 (nuclear factor of activated T cells 3)
- TP53 (tumor protein p53)
- IFI44L (interferon induced protein 44 like)
- BPHL (biphenyl hydrolase like)
- GNE (glucosamine (UDP-N-acetyl)-2-epimerase/N-acetylmannosamine kinase)
- EIF4B (eukaryotic translation initiation factor 4B)
- DENND1B (DENN domain containing 1B)
- CHD9 (chromodomain helicase DNA binding protein 9)
- SLC1A1 (solute carrier family 1 member 1)
- C1orf116 (chromosome 1 open reading frame 116)
- ACTA2 (actin alpha 2, smooth muscle)
- SEL1L3 (SEL1L family member 3)
- CBX5 (chromobox 5)
- SETBP1 (SET binding protein 1)
- ACTG2 (actin gamma 2, smooth muscle)
- KLHDC2 (kelch domain containing 2)
- CCNG2 (cyclin G2)
- HES1 (hes family bHLH transcription factor 1)
- TSKU (tsukushi, small leucine rich proteoglycan)
- IGFBP2 (insulin like growth factor binding protein 2)
- SLC2A10 (solute carrier family 2 member 10)
- MAF (MAF bZIP transcription factor)
- DAPK1 (death associated protein kinase 1)
- CADPS2 (calcium dependent secretion activator 2)
- LPP (LIM domain containing preferred translocation partner in lipoma)
- C14orf132 (chromosome 14 open reading frame 132)

Gene list: LJP005 A549 24H-AS-601245-10
